# MCF7 GIVINOSTAT 1ΜM 24H

Organism: Homo sapiens
Source: Enrichr library Sciplex Drug Perturbation Signatures 2025
Set type: genes differentially expressed after treatment with a drug or compound
Resource: https://jaspar.elixir.no/

Up-regulated or higher (499):
A4GALT, ABCA12, ABCG1, ABHD11, ABR, ACOT8, ACSF2, ACSL3, ACTG1, ACTN1, ACTN4, ADAM15, ADCY5, ADGRE5, ADGRG6, ADGRV1, AFDN, AFF1, AFF4, AKIRIN2, AKR1C2, ALDOC, AMIGO2, ANK3, ANKRD52,
ANXA2, AOPEP, APBB2, APLP1, APLP2, APOD, AQP3, AREG, ARHGAP12, ARHGAP18, ARID5B, ARL6IP5, ARL8B, ARMH1, ARPC2, ASCC1, ATF4, ATIC, ATP2B4, ATP5F1E, ATP6AP2, ATP6V0A1, ATP6V0E1, AUTS2, AVPI1,
B4GALT1, BASP1, BAZ2A, BBX, BCAS4, BCL2L11, BLVRB, BMAL2, BMERB1, BRWD1, BRWD3, BST2, CALM1, CAMK1D, CAMK2G, CAPNS1, CC2D1A, CCDC83, CCNYL1, CD24, CD47, CD9, CDK6, CDYL2, CECR2,
CEMIP2, CENPT, CEP290, CEP89, CERS2, CERS4, CGN, CHCHD10, CHFR, CHKA, CHST11, CITED2, CKAP4, CLDN4, CLDN7, CLEC3A, CLIC1, CLIP1, CLIP2, CLU, CNNM4, COBLL1, COL26A1, COL4A6, COL5A1,
CPNE4, CRACD, CRIM1, CRIP2, CRYBG1, CSRP1, CTNND2, CTSL, CUTA, CYB5R1, CYP24A1, DAAM1, DCLK1, DEGS1, DENND2C, DGKD, DHCR24, DHRS2, DIP2B, DKK1, DLC1, DNAJC15, DNM1L, DPEP2, DRAM1,
DSCAM, DST, DTNA, EEF1A2, EEF2, EFNA5, EGLN3, EGR1, EGR3, EIF3I, ELF3, ELOVL6, ENTPD2, EPB41L1, EPB41L5, EPHA4, EPS15, ERBB4, ERC2, ERRFI1, EXT1, FAM184A, FER, FERMT2, FGD4,
FHIT, FLNA, FN1, FOXP1, FPGS, FUT8, GALNT6, GDF15, GIPC1, GLUL, GNAI2, GNB5, GNPDA1, GNS, GPRC5A, GRAMD1A, GRB14, GRHL1, GRHL2, GRINA, GRSF1, GTF2IRD1, H2BC5, H2BC8, HACD3,
HCFC1R1, HIF1A, HIPK2, HMCN1, HSH2D, HSPB8, HUWE1, IKZF2, INSR, ITGAV, ITGB1, ITPKC, JAZF1, JUN, KCNK6, KDELR1, KDM4C, KDM5B, KIAA1217, KIF3B, KIF5B, KIF5C, KITLG, KLF5, KLF6,
KLHL5, KMT2E, KRT10, KRT18, KRT19, KRT8, KRT80, KTN1, KYAT1, KYNU, L1CAM, LDAH, LGALS1, LGALS3, LGALS3BP, LIMA1, LIPH, LITAF, LMNA, LMTK3, LNX2, LOC102724023, LPIN1, LPP, LTBP4,
LURAP1L, LYPD6, MAL2, MAP1B, MAPK10, MAPT, MARCHF10, MARCHF9, MARCKS, MARK4, MARVELD2, MARVELD3, MAST4, MBOAT2, MCM3AP, MDK, MED15, METAP2, MGLL, MIDEAS, MLLT3, MPP2, MPP7, MPZL1, MUC16,
MUSK, MVB12A, MVP, MYCBP2, MYH14, MYH9, MYL12A, MYL6, MYO1B, NAALADL2, NAV1, NBEA, NCAM2, NCEH1, NCOA3, NCOA7, NEBL, NECAB1, NEDD9, NES, NFIB, NME7, NOCT, NPC1, NQO1,
NR4A1, NR4A3, NRBP1, NRCAM, NT5C2, NT5E, NTN4, NUBPL, NVL, OASL, OCLN, OLFM2, OPHN1, ORAI2, OSBPL10, PABPC1, PACS1, PALLD, PAPSS2, PARD6B, PAWR, PBX1, PCDH7, PCDHB16, PDE5A,
PDLIM5, PFKP, PGPEP1, PHLDB2, PIAS1, PIGB, PKD1L2, PKM, PLD3, PLEC, PLEKHF2, PLEKHM3, PLOD2, PLS1, PLXND1, PODXL, POTEF, PPARA, PPL, PPM1E, PPM1G, PPM1K, PPP1R9A, PRDX1, PRSS8,
PTGR1, PTMS, PTPN12, PTPN13, PTPN3, PTPRK, PTPRU, RAB11FIP1, RAB27B, RAB29, RABAC1, RAP1GAP2, RBM47, RBMS2, RBPMS, RDX, REL, RERE, RHOC, RHOQ, RIGI, RIMS2, RNF24, RNF43, RORA,
RPL18, RPL3, RPS12, RPS15, RPS3, RPS5, RSU1, RUNX1, S100A10, S100A14, SACK1B, SAMD12, SAMD4A, SAMD9, SBF2, SCCPDH, SCD, SCD5, SCPEP1, SCRN2, SDC1, SEC24D, SEMA3B, SEMA3C, SEMA6A,
SEMA6B, SENP1, SENP7, SEPHS2, SERINC5, SERPINE1, SEZ6L2, SFTPA2, SGCG, SH3KBP1, SH3PXD2B, SHROOM3, SLC25A25, SLC2A14, SLC2A6, SLC38A1, SLC6A14, SLC9A1, SMAD5, SMARCA4, SMARCD3, SMIM14, SNX14, SNX27, SOX4,
SPIRE2, SPTBN1, SPTLC2, SPTSSB, SQSTM1, SREBF1, SSH3, ST3GAL1, STAT1, STAT2, STK39, STMN3, STOM, STON2, STXBP1, SULT2B1, SUSD4, SYDE2, SYNJ2BP, SYNPO2, SYT12, SYTL2, TACC1, TACSTD2, TANC2,
TBC1D9, TCEA2, TCF7L2, TEAD1, TENM3, TENT5A, TERF2, TEX14, TFAP2C, TGFB1, TGFB2, TGIF1, THADA, THBS1, THRB, TIMP2, TIMP3, TMED10, TMEM150C, TMEM181, TMEM205, TMEM43, TMEM9, TNFRSF11B, TNFSF10,
TNRC6B, TNS3, TOM1L2, TOX2, TPD52, TPM1, TPM3, TPM4, TRAFD1, TRAK2, TRERF1, TRIM2, TSC22D2, TSKU, TSPAN14, TTC28, TTC7A, TUBA1A, TULP3, TXNIP, TXNRD1, UBE2H, UBL3, UBL4A, UBR1,
UGDH, ULK4, USP9X, VDAC2, VDR, VGF, VMP1, VPS53, WASL, WNK2, WNT2B, XKR6, YPEL2, ZBTB20, ZBTB46, ZDHHC7, ZFP36L1, ZFP36L2, ZKSCAN1, ZMYND8, ZNF217, ZNF704, ZNF91, ZNRF1

Down-regulated or lower (500):
AARS1, ABCA5, ABHD12, ABHD2, ABL1, ACAP2, ACBD6, ADAMTS19, ADCY1, ADNP, ADPGK, AGAP1, AGO2, AGO3, AHCYL2, AHI1, AK1, AKAP9, ALCAM, ALMS1, ANAPC5, ANKFY1, ANKRD11, ANKRD28, ANLN,
ANP32B, AP3B1, APPBP2, APRT, ARFGEF1, ARFGEF2, ARHGAP35, ARID1A, ARID4B, ARIH1, ARL15, ARTN, ASAP1, ASH1L, ASPM, ATAD2, ATOSA, ATP2B1, ATP5MC2, ATP8B1, ATP9A, ATRX, ATXN7, ATXN7L1, AVL9,
BAZ1A, BAZ1B, BAZ2B, BCL2, BDP1, BIRC6, BMP7, BMPR1A, BMPR2, BPTF, BRCA1, BRCA2, BRI3BP, BRIP1, BTBD7, BTBD9, CADM1, CADPS2, CAMKMT, CANX, CAPZB, CBX5, CCAR1, CCDC170, CCND1,
CCNI, CCNY, CCSER1, CCT5, CDK13, CDK5RAP2, CDR2, CELSR1, CELSR2, CENPP, CEP15, CEP192, CEP350, CERS6, CHD1L, CHD7, CHD8, CHD9, CKAP5, CLDN3, CLN6, CMIP, CNKSR3, CNOT4, COG5,
COP1, CREBBP, CSDE1, CSE1L, CSTPP1, CTCF, CTDSPL2, CTSD, CXXC5, CYBA, DCBLD2, DDX17, DDX6, DENND1A, DENND4C, DGKH, DHDDS, DHTKD1, DHX9, DIDO1, DNAJC5, DNM2, DOCK1, DPH6, DSPP,
DSTYK, DYNC1H1, DYRK1A, ECPAS, EHBP1, EHMT1, EIF4G1, EIF4G3, EIF5B, ELAPOR1, ELOF1, ELP2, EMP2, ENOSF1, EPCAM, EPHA6, ERBB3, ERBIN, ESR1, EVL, EXOC4, EXOC6, FAF1, FAF2, FAM168A,
FAM168B, FANCC, FANCM, FBXL17, FGF12, FLNB, FMN1, FNBP1, FNBP4, FREM2, FRMD5, FZR1, GAN, GAPDH, GATA3, GFPT1, GFRA1, GIGYF2, GLCCI1, GLG1, GNA14, GNAQ, GNAS, GNB1, GOLGB1,
GON4L, GPBP1, GPR107, GRB2, GREB1, GSE1, GSK3B, GTF2I, H2AX, HDGF, HDLBP, HEATR6, HECTD1, HMGB1, HMGN1, HNRNPA2B1, HNRNPC, HOOK2, HS3ST3A1, HSP90AA1, HSP90AB1, HSPB1, IFI6, IGF1R, IGFBP5,
ILF3, IMMP2L, INPP4B, IQANK1, ITCH, ITGB5, JARID2, JMJD1C, KAT6B, KDM2A, KDM3B, KMT2A, KMT5B, KPNB1, LARGE1, LARP1, LARP4B, LDLRAD4, LGALS12, LLGL2, LMAN2, LNPEP, LONRF2, LPCAT1, LRCH3,
LRIF1, LRP1B, LSM14A, LUC7L, LY6E, MACROD2, MAGT1, MALRD1, MAP3K2, MAP4K3, MAPKAP1, MARCHF6, MAST2, MBNL1, MBOAT7, MCCC2, MDM2, MDN1, MED13, MED13L, MGAT5, MGMT, MIS18BP1, MKI67, MLPH,
MON2, MROH1, MRPL13, MRTFB, MSI2, MTDH, MYDGF, MYO10, MYO5C, MYOF, NBEAL1, NCAPG2, NCKAP5, NCOA2, NCOR1, NEK7, NEMF, NFX1, NHSL1, NIPAL2, NOL11, NOP58, NOS1AP, NPDC1, NPEPPS,
NPM1, NR2F2, NSD2, NSMCE2, NT5C3A, NTN1, NUCKS1, NUMA1, NUP153, NUP160, NXNL2, OGA, OLA1, OPA3, OXR1, PA2G4, PAN3, PARN, PATJ, PBX3, PCNT, PDE8A, PDS5A, PDS5B, PFKL,
PFN1, PGR, PHC3, PHIP, PHPT1, PIK3R1, PITPNC1, PKN2, PKP4, PLCB1, PLCB4, PLXDC2, PLXNA4, PMEPA1, POLA1, POLR2A, POM121C, PPDPF, PPIB, PPM1D, PPP1R12A, PPP2R2D, PPP2R5C, PPP4R3A, PPP6R2,
PPP6R3, PRKCE, PRKDC, PRLR, PRPF3, PRPF40A, PRR11, PRRC2C, PSMD12, PTK2, PTPRF, PTPRG, PUM2, RAB14, RAB2A, RABGAP1, RACK1, RAD51C, RALY, RANBP17, RASSF8, RBBP6, RBPJ, RCOR1, REV3L,
RFWD3, RFX7, RGS6, RHOBTB3, RMND1, RNF115, RNF38, RPL12, RPL13A, RPL29, RPL30, RPL35, RPL35A, RPL37, RPL7A, RPL7L1, RPRD2, RPS11, RPS2, RPS27A, RPS29, RPS6, RPS8, RSF1, RSRC1,
SCUBE2, SDK1, SEC11A, SENP6, SEPTIN9, SERBP1, SERPINA2, SET, SETD2, SETD5, SETX, SH3BP5, SIDT1, SIN3A, SIPA1L1, SIPA1L3, SKA2, SLC24A3, SLC25A21, SLC39A6, SLC4A7, SLC7A2, SLC9A8, SMAD3, SMARCC1,
SMC3, SMC4, SMCHD1, SMG6, SMURF2, SNRPD2, SON, SP3, SPIDR, SPNS1, SPPL2A, SQLE, SRPK2, SRRM2, ST8SIA6, STARD13, STK24, STRBP, STX8, SUGP2, SULF2, SVIL, SYNE2, SYPL1, SYT1,
TAF3, TAF7, TAPBP, TBC1D5, TBL1XR1, TCF25, TENT2, TET3, TFF1, THSD4, TIMELESS, TLK1, TLK2, TMBIM6, TMCC1, TMEM164, TMEM245, TMOD3, TMPRSS4, TMTC2, TOP1, TOP2A, TOP2B, TP53, TPD52L1,
TPR, TPT1, TRA2A, TRAPPC10, TRAPPC9, TRIM28, TRIM33, TRIM37, TRIO, TRIP12, TRPM7, TRPS1, TTC3, TUBA1B, TUBB4B, TUG1, TYW1, UACA, UBE2D2, UBE2K, UBE2R2, UBE3A, UBTF, UBXN7, USP32,
USP34, VAV2, VPS13B, VPS51, VPS72, VTI1A, WAC, WDFY3, WDR33, WNK1, WWOX, WWP1, XBP1, XPO1, XPR1, ZBTB35, ZDHHC20, ZFAND3, ZMYM2, ZMYND11, ZNF148, ZNF638, ZNRF3, ZRANB3, ZZEF1
